# ITGA2B

Organism: Homo sapiens
Source: Harmonizome dataset LINCS L1000 CMAP CRISPR Knockout Consensus Signatures
Set type: gene perturbation
Association: gene-gene associations by differential expression of gene A following perturbation of gene B
Measurement: gene expression by L1000 assay

integrin, alpha 2b (platelet glycoprotein IIb of IIb/IIIa complex, antigen CD41). ITGA2B encodes integrin alpha chain 2b. Integrins are heterodimeric integral membrane proteins composed of an alpha chain and a beta chain. Alpha chain 2b undergoes post-translational cleavage to yield disulfide-linked light and heavy chains that join with beta 3 to form a fibronectin receptor expressed in platelets that plays a crucial role in coagulation. Mutations that interfere with this role result in thrombasthenia. In addition to adhesion, integrins are known to participate in cell-surface mediated signalling. [provided by RefSeq, Jul 2008] (NCBI Entrez Gene Database, 3674)

Increased expression (248):
COMP, VCAN, INHBA, G0S2, MAPKAPK5, COL11A1, ADIRF, TGFBI, CD9, SCNN1A, NMU, KRAS, LEF1, SYT1, EPHB2, CYP1B1, POLR2D, HSPA1A, MAGEA3, CEBPA, ALDH2, RBM3, CHI3L1, SFRP4, GPSM2,
BICC1, GREM1, THBS4, LEPR, EIF2S3, HOXC10, CRABP2, PROM1, CHP1, IFI6, CCNG2, IFIT1, ACSL1, CHKB, SLC24A3, BLNK, SCD, IGF1, SCAF11, TM4SF1, MAL, IL7R, GABARAPL1, RAB13, MLF1,
UTP14A, TOB1, HMGB1, SDC2, CRISPLD2, CTSZ, CLU, TXNDC9, TRPS1, TYMS, SCRG1, ZMAT3, IDH2, CARMIL1, F13A1, COL14A1, MX1, ALDH1A3, TFPI2, CFB, PTPRD, CTSS, TGIF1, CPA3, UBXN7,
FKBP14, ZBTB18, NEK2, TBL1XR1, ITGBL1, NINJ2, TNC, RRAGD, THAP9-AS1, NUTF2, ZKSCAN1, HOXC6, BRD2, ENOPH1, PTPN13, NAT1, UCHL1, RAMP1, COL10A1, EIF5B, MT1M, CHRDL1, FKBP10, MET, TMT1A,
ATF3, MFAP3L, TUBB2A, DNAJC6, HNRNPA1, HMGB2, GOLIM4, AEBP1, ABHD2, EREG, PCCA, KLK6, CTSK, ZNF423, DACH1, IARS2, CCP110, ADD3, GLTP, PSD3, PNMA8A, WASF1, TSPYL5, TCF7, CD1B,
CDKN1A, LPIN2, RCAN1, NNMT, PHF20, NFIB, HERC5, IFI30, DSE, ZNF44, MITF, MSMO1, CRK, SPOCK1, EPYC, CDKN2C, FAM13A, PID1, CASP2, OLFML2B, PDE10A, BTG3, LPAR1, ADAMTS3, ZSCAN18,
TPD52L1, EHHADH, SC5D, SLC7A8, DDAH2, IL1R1, EDEM1, KRT19, DIXDC1, MMD, RANBP9, DACT1, PENK, AOPEP, RARRES1, ACTB, GTF2IRD1, ASS1, ENPP1, LRRC15, C1R, ACAN, SORBS1, MMP3, HERC6,
GNAI1, SLC16A6, GPX1, FAS, CAPZA2, NRGN, FAM171A1, PDGFC, HNRNPA0, TCEAL9, GMPR, MN1, KLHL24, BDH2, SORD, GDF15, ZNF652, ABCC4, PDLIM4, HMGN5, DAZAP2, PLAU, NUAK1, GLIPR1, CXCL1,
NUSAP1, IFIT3, PF4, PFKM, FUCA1, MFAP5, MAN1A1, ZBTB10, SLC1A1, THBS1, PRKAR2B, VAMP8, ARHGEF40, DNTT, SERINC5, SEPTIN11, FBLN1, KLHL21, NRXN2, ANP32B, DUSP2, ACP5, BTK, PPBP, TRIM38,
TWIST1, RDH11, STK38, CYRIA, RCBTB1, HMOX1, CEP170, APLP2, CD44, FXYD2, OLR1, ALDH1A2, CBX5, EPHA3, DNAJC12, TRAF5, RBBP4, SLC39A8, NPC2, CBX3, MICB, HSPB8, MBNL1

Decreased expression (250):
RPS4Y1, CCL20, HPGD, TBX2, STAP2, LTF, AKR1B10, CLEC2B, SFTPA2, CDCA4, PODXL, SCGB2A1, CCL5, FXYD3, AKR1C3, OLFML2A, CALML5, IL32, FCGBP, CRELD2, KRT6A, LGALS3BP, CA2, SCGB1D2, TGFBR3,
RNH1, PYCARD, P4HB, DNAJA3, KYNU, SERPINB2, SFTPB, WARS1, STK10, NKG7, SPRY1, HSD17B2, NQO1, KCTD12, MTUS1, ABHD17A, IQGAP2, SLC38A10, TSPAN8, RAB38, GZMA, ARFIP2, HEY1, SLC25A6, LGALS2,
CTNND1, MEIS2, GJA1, COL1A2, TARP, UQCR11, MPZL2, CEACAM1, CANT1, OBSL1, KRT5, RRAS2, SAR1B, PEG3, GUCY2C, TCTA, XCL1, DMD, MYBPC1, ABCG2, SDF2L1, SLPI, GSTA1, ADAMDEC1, P2RY14,
PON3, ADAM28, KDM5D, CXCL9, PTPRZ1, TESC, PLPP2, TCF21, GCH1, NPLOC4, IKBKE, POLRMT, A2M, CTSG, MLPH, MUC5B, SCGB2A2, HOPX, ZNF589, NES, ITGAM, RELB, ITGB4, YIF1A, NID1,
TGFB1, EEF2, ELP1, GPATCH8, ABCG1, DPM3, JCHAIN, GZMB, KRT17, TNS3, DUS1L, RNASE3, AKR1A1, S100P, P2RX4, LCP1, MLEC, DHDDS, KLC1, IL2RG, ENTPD6, CSTA, CLDN8, JMJD6, AKR1C1,
EIF1AY, LSM7, SLC6A8, GYPC, CST7, COL3A1, HLA-DOB, RFTN1, PCNT, MSX1, OGFOD3, PER3, ATP5MJ, C1QA, GOLGA8H, BSG, ZNF395, CXCL10, RRP12, CTSW, RPS5, NOP53, FRS2, NDUFB1, TNFRSF17,
NIBAN1, PLXNC1, MRPL23, LPCAT1, FAT2, DDIT4, TSPAN7, OPN3, RCAN2, CTSH, GCNT3, IER2, GNLY, KCNK5, LCP2, COL15A1, AMDHD2, HOOK2, ABCA5, SAMM50, PRF1, ANGPT2, CARS2, EDN3, MYDGF,
AAMDC, PLXNA2, HLA-DQB2, SPRR1B, HACL2, SLC39A14, SOX11, GIMAP5, CYP17A1, ACACA, IDO1, TOR1A, AKR1C2, NDUFS6, CA4, RPL36, TBC1D9B, DSP, PTPN7, RHOC, FAM3C, UGDH, CHD1L, SFTPC, ENTREP1,
POSTN, HOMER3, KLRK1, NUCB2, PACSIN2, GIMAP6, SSR4, AP3D1, BBOX1, INAVA, MICAL1, CLIC5, WFS1, RNASE2, AIM2, ZW10, PRMT1, KRT16, KRT6B, GALNT3, DPAGT1, CASP10, DLK1, EIF2D, ALOX5AP,
LYPLA1, DYSF, SLC6A14, POLR2L, ACP6, CAD, NDUFB2, PLS1, AMPD1, BCAS3, ATP11B, CREB3L2, OGDH, GPR171, DENND4B, C7, OPHN1, GZMH, CELSR1, GABRP, IFI27, MMP1, PBX3, CDH5, SLC4A4

Link: https://ncbi.nlm.nih.gov/gene/3674
